Organism: Homo sapiens
Source: Enrichr library L1000 Kinase and GPCR Perturbations
Set type: genes differentially expressed after knockdown, knockout, mutation or overexpression of the named gene
Resource: https://clue.io/

Up-regulated or higher (300):
ABCF2, ACKR5, ADCY1, AFDN, AIMP2, AKAP17A, ALOX12P2, ANK2, ANKRD26, AOC4P, APC, APOF, ASMTL-AS1, ATG5, ATP11B, ATP4B, ATP5MC2, BIN3-IT1, BMAL1, BRIX1, BTRC, C22orf46P, C6orf15, C8B, CAPN9,
CCDC28A, CCL17, CCNE1, CD209, CD55, CDC34, CDHR2, CDK20, CDK5R1, CEP104, CEP15, CEP192, CEP83, CFAP410, CFAP70, CHST11, CKS1B, CLIP1, CMTR1, CNOT4, CNOT6, COX10, CSNK1D, CSNK1G1, CSTF2T,
CTAGE1, CTH, CXCL2, CXCR4, CYP4F2, DAZL, DCAF8, DGCR5, DHODH, DHX34, DNAJC3, DRICH1, DSP, DUSP11, E2F4, EFR3B, EGR1, EIF3A, EIF5A2, ELMO3, ENTREP2, EPB41L5, EPM2A, EPX, ERN1,
ETV5, EVI5, EXOSC5, FANCA, FAS, FBXO11, FEM1B, FETUB, FGF21, FKBP9, FOXK2, FOXO4, G6PC2, GARS1, GASK1B, GCK, GCKR, GEMIN7, GFRA2, GNL3L, GNL3LP1, GOSR2, GPR173, GPR85, H3C1,
HDLBP, HEXA-AS1, HIPK2, HP, HRH4, HSPA9, HSPBAP1, HUWE1, ICE2, IFNA14, IFT81, IKZF1, INSR, INTS15, IRGC, ITIH4, KANK3, KCMF1, KCNV2, KDM4D, KIR2DL1, KIZ, KLF17P1, KLHL26, KLK1,
KRT24, LAPTM4A, LARP1, LARP7, LCOR, LILRB4, LIPA, LLGL2, LOC100130331, LOC100131510, LOC100131532, LOC100287483, LOC100506653, LOC92249, LPCAT4, LRIG2, LSAMP, LTB4R2, MADCAM1, MAGOH2P, MAGT1, MAP3K20, MAP4K3, MAPK7, MARCHF6,
MCF2, MCM3AP-AS1, MED12, MEOX1, METTL4, MMS19, MNT, MPP2, MPP3, MRPL18, MRPS11, MRPS18C, MST1L, MTM1, MTOR, MTX2, MUM1, MYCT1, MYL10, N4BP2L1, NAT10, NDST4, NENF, NME6, NNAT,
NPAP1, NPEPPS, NR1I3, NR2C2, NUDT7, NUP42, NUP50, OR2H2, OR7A5, OSBP, PADI2, PAF1, PAQR3, PDCD1LG2, PDE7B, PI4K2A, PLAUR, POFUT2, POLA1, POLR2F, POLRMT, POT1, PPP1R10, PPP1R11, PRAMEF10,
PRKG2, PSMB1, PSMB7, PTGER2, PTPN6, PYCR1, QTMAN, RAB6A, RABEP1, RAC1, RALGPS1, RFC4, RIC3, RIMS2, RLBP1, RNF186, RNF32, RPL7, RPS10, RPS14P3, RPS19, RSF1, RSPH6A, RSU1, SAP30L,
SAP30L-AS1, SCAP, SEL1L, SEMA3D, SERPINB4, SH3GL3, SIAH1, SIRT3, SLC1A5, SLC22A7, SLC35E1, SLC7A2, SMARCC1, SND1, SNRNP200, SNRPA, SREK1IP1, STAM, STEAP1, STEEP1, STIMATE, SUOX, SUV39H2, TAF7L, TARS2,
TAS2R1, TBCD, TEAD3, TFDP1, TGFB1, THAP12, THRA, THRB, TIAM2, TMCC2, TMCO6, TMSB4Y, TOP3A, TP53BP1, TPT1, TRA2B, TREH, TRH, TRIL, TRMT13, TRPC3, TRPC7, TSBP1, TUBGCP5, UBA5,
USP29, VAMP4, VPS26C, VPS37C, XIAP, YEATS4, YY2, ZBED4, ZFR2, ZNF135, ZNF177, ZNF200, ZNF518A, ZNF589, ZNF614, ZNF76, ZNF778, ZNF780B, ZNF787, ZNF816, ZNF839, ZNF84, ZNRD2, ZSCAN9, ZXDB

Down-regulated or lower (300):
DISC1, NTM, EML4, DNAJB12, DEPDC5, PKP3, PHF21A, PRSS1, EPHX3, SLC52A2, SETMAR, RASAL2, MTDH, GAN, ANXA2P3, MAPK4, DNAI4, SEMA3F, NDUFA5, FAM168A, PAQR4, PTPN1, HMHB1, SPACA9, ZIC1,
APC2, PAX9, CCR6, TNFRSF12A, PARP2, GAL3ST1, TGFBI, YES1, RWDD2B, TMEM51, AVPR2, IDH3B, HAND2, PPIA, SNRPB2, RTN4, RABEP2, IQSEC3, GRM1, HCFC1R1, PFDN1, CHD4, GJB5, TRAPPC12, GGA2,
GADD45G, TLX3, SEMA4F, GNRH2, FLJ11710, ELOVL2, MLANA, SLC4A2, POLA2, PSPN, HNRNPR, CHRDL1, ABHD11, DESI1, UBXN4, PPP1R7, MID1, HCRT, GNAT1, TOLLIP, ZNF24, NEU2, AGBL5, CENPT, TULP4,
NKAIN1, GORASP1, CDKN2D, VAV2, HNRNPA0, RPSA, NAGLU, RFX3, TERF2IP, WDR4, PTPRA, PDLIM4, RUFY3, MTA2, ZBTB7C, S1PR4, H4C4, LOC282997, KCND2, MPV17, PIGZ, PLEKHB2, STUB1, SLC25A11, NGDN,
BICDL1, SGSM3, PDXK, CCDC70, KCNF1, CIDEA, PLEKHM2, LRRC75B, KCNA2, DIO3, ANK1, SOX12, CPAP, SNAPC4, GABRA6, DNPEP, NFATC2IP, ST7L, SMPD1, KAT8, ABCB11, PACS2, ADAM19, LEPROT, KPNA6,
CBX8, PADI1, NME3, GPR39, MVP, TOM1L1, PDGFB, ARAP1, L1CAM, KRT75, CACNA1B, EEF1G, OR7E19P, SLC39A4, LFNG, PLD2, SOX30, ADCY10, JPT2, FOXI1, HHAT, TIMM8A, ATP7B, ADSL, RHOD,
IDE, EPB41L2, SRY, HOXD9, MTHFR, SLC5A2, CT62, KCNC1, CEP131, DNAJC8, CYP24A1, BARX2, KCNK7, WNT8B, SPATA2L, ADRB3, DPEP2, PLSCR3, ANGPTL8, MTSS2, SDHAP1, BORCS8, ERGIC3, CAPZB, JMJD7,
FLOT1, IFT70A, PDE6A, MMP27, EFNA2, CRH, SH3YL1, LRRC49, NRTN, UBE2NL, DUS2, NCBP2, C6orf47, SIPA1, MYH6, ITPKB, DNM1, JPH2, RAB11FIP3, TACC1, CNTLN, UCP3, PLPPR2, ONECUT1, RAB40C,
FAM224A, RARB, CEMIP2, PRKCE, RPS29, LHX5, OGG1, EPYC, IFNAR2, ARL6IP5, STMN3, HS2ST1, FAM66D, GHSR, OPRL1, HSD17B4, POGLUT2, ITGB1BP1, RTCB, RHOQ, CYB5R3, FASTKD2, TBC1D22A, OR2F1, TMCO1,
GOLIM4, CRYGC, APH1A, SLC9A5, GTF3C3, ZNF185, BRDT, ATP2B3, COL4A4, FBXO7, SZRD1, EHMT2, PEX10, CHRNA6, RPS27, CLDN11, RPLP1, ATG7, PIK3C3, EDN1, ATP8B3, OPRM1, RPS6KB2, CFTR, FIBP,
IBA57, GTF3C4, PHLDB1, GLMN, BCL3, COQ3, KCNQ1, DMAC2L, RPS3, RPL30, TINF2, XPNPEP3, GMPR2, KRTAP5-9, KIR3DX1, NOL12, ANXA2P1, LIMS1, METTL17, LINC00837, KLHL21, SNX15, KCNC2, SIGLEC15, KLHL20,
RASSF7, FAM186A, SEC14L4, FOXL1, TRIM32, SIRT6, RTL8C, RRN3P1, SNTB2, TRAP1, DNAJA3, TSPAN9, F12, SLC12A5, RAB38, LINC00474, PPP1R26, TWF2, M6PR, FAM110D, EPHB2, GTSE1, RPH3A, FANCC, GPAA1

Gene list: NRBP2 knockdown 96h HA1E
